# Fast Skeletal Protein-C Contraction GSE160827 1

Organism: Mus musculus
Source: Enrichr library RNAseq Automatic GEO Signatures Mouse
Set type: genes differentially expressed between conditions of a GEO RNA-seq study

Up-regulated or higher (250):
Sdcbp, Ahcy, Efna1, Gramd2b, Gmfb, Tpt1, Golm2, Tmem60, Plpp1, Cetn3, Grip2, Arf6, Pcp4l1, Mkks, Metap1d, Extl3, Mapre2, Pld5, GM21967, Mcts1, Ctsl, Npm1, Slc26a11, Psma1, Sms-ps,
Rftn1, Prdx3, Pdgfb, Pcbp1, Ube2g1, Golph3, Dnajc2, Xbp1, Wipi1, Rcn1, mt-Nd3, Ccdc146, Sparcl1, Slc7a6, Mapda, Adam22, Oxct1, Ufsp1, Sack1d, Srm, Gng5, Desi2, Med21, Cnbd2, Ugp2,
Acot2, Zfp966, Phlda3, Lgals3bp, Rab7, Gm28437, Psmd11, Lgals1, Slc47a1, Tgfbr2, Cox6c, Tox4, Skp1, Asb14, Gm10123, Pdhb, Cat, Gm14326, Dbi, Actc1, Gm14305, Rhbdf2, Lgr4, Smox, Slc25a5,
Nt5c3, 2210418O10Rik, Ftl1, Plod3, Gm28438, Dctn3, Eif3j1, Phlda1, Mif, Ifi30, Herpud2, Uqcc1, Sfr1, Gm10053, Cycs, Ctsd, Wbp11, Prkag2, Lrrc57, Timp2, Myl1, Rnh1, Herpud1, Fastkd1, Gps2, Fhl3,
Trim63, Zfp968-ps, Metap2, Rpl22l1, Smap1, Gm13889, Slc2a1, Gm4724, Rims4, Klhl21, Cst3, Gtpbp4, Ppp2r3c, Zfp973, Usp16, Ndufb5, Rps13-ps2, Tpt1-ps3, Acaa1a, Lrrc8d, Mettl21c, Popdc2, Mcts2, Sec23b, Pdrg1,
Mt2, Psg16, Dok7, Samtor, Arfgap3, Socs6, Acadl, Sec11c, Slc9a8, Pkn2, Tamalin, Ppp1r27, Cnksr1, Bnip3, Ppig, Pold1, Rnf13, Prdx1, Nop10, Plaat3, Atp5mj, Ccdc73, Kpna2rt, Ndufaf1, Tmem50b,
Arpc5, Sc5d, Echdc3, Xtbd1, Fech, Usf1, Abcg2, Ptges3-ps, Cox6b1, H4c9, Zfp965, Rora, Erlec1, Cdk5rap1, Rpl35a-ps4, Kmt5a, Gm14419, Csf1, Gsto1, Zmym5, Smndc1, Coxfa4, Psma3, Rpl35a-ps2, Pfn2,
Gnl3, Yaf2, Ino80, Csrp1, Kdg4, Ndufc2, Baz1a, Cebpg, Hexa, 2310022B05Rik, BC029722, Mettl23, Cux1, Rab9, Chp1, Ptges3, Ube2l3, Prrc1, Txn1, Lysmd2, Klkb1, Tatdn1, Rabif, Nme2, Rpl10-ps3,
Ndufc1, Sms, Tigd2, Zfp367, Zfp968, Ndufs4, Hsp90ab1, Prcc, Hacd1, Dnajb9, Gabarap, Aig1, Larp1b, Txnl1, Septin7, Gm8116, Ufc1, Gm14296, Slc7a5, Mrpl36, Gaa, Mlf1, Cox5a, Atoh8, Smg7,
Lyset, Slc39a2, Ndufb3, Fabp3, Gm14288, Cables2, Rpl35a-ps6, Ubxn4, Rtraf, Rpl15-ps3, Ppa1, Exoc7, Arl8a, Gm14295, Idh1, Klf3, Gm14434, Ninj1, Rbm4b, Aplp2, Psmb5, Ndufaf4, Rab1a, Fam20b

Down-regulated or lower (250):
2310022A10Rik, 5730409E04Rik, A930018M24Rik, Acaa1b, Acacb, Acad9, Acin1, Adipor2, Agbl1, Ahcyl, AI464131, AK157302, Akap13, Akap6, Aldoart1, Aldoart2, Alkbh5, Alpk1, Amotl1, Angptl2, Ano10, Apcdd1, Arhgap6, Arhgef11, Armh4,
Asb10, Asb7, Atf7, Atic, Atp13a2, AW822252, Baz2a, Best3, Birc6, Blcap, Bloc1s6, Ca3, Cacfd1, Cacnb1, Camk2b, Camk4, Cant1, Capn3, Cbx5, Ccdc88c, Ccdc9b, Ccndbp1, Cdc37, Cdh4, Cdk13,
Cep76, Chd2, Clasp1, Cnot11, Cntnap2, Cplane1, Crat, Csnk1g2, Csnk2a1, Ctnnbl1, Ddx6, Dnmt3a, Dock10, Dph6, Dph7, Dus3l, DUSP13, Dynll1, Ebna1bp2, Eepd1, Eftud2, Egflam, Eif4ebp2, Eif5al3-ps, Erdr1x,
Eva1c, Faap100, Fahd2a, Fam120c, Fam98b, Frem2, Fyco1, Gabrr2, Galnt15, Garin5a, Gcn1, Gfra4, Ggh, Gigyf2, Glns-ps1, Gm10705, Gm10709, Gm14391, Gm14760, Gm15172, Gm15304, Gm15459, Gm2546, Gm3375, Gm3534,
Gm4034, Gm44389, Gm5276, Gm5388, Gm5828, Gm5863, Gm6123, Gm6206, Gm6356, Gm6560, Gm6710, Gm6733, Gm7556, Gm7658, Gm8864, Gm9443, Gna12, Golga7b, Gon4l, Gpd1l, Gsk3b, Gss, H2-T24, Hcfc1, Hemk1,
Herc2, Hexd, Hrc, Ints1, Ints10, Kank2, Kat6a, Kat6b, Kcnab1, Kcnc4, Kpna4, Kri1, Limch1, Lmod1, Lrmda, Lypd6, Mc1r, Mdga1, Med1, Med24, Megf9, Mfap1a, Mfsd1, Mid1, Miso1,
Mpi, Mrpl15, Mtrr, Mtss2, Mtx1, Mvb12b, Mybpc2, Myh13, Myh2, Myo18a, Myo5c, Nav2, Ndufaf8, Nek6, Nfatc2, Nipa1, Nudc, Nup214, Osgep, Otud7b, Pa2g4, Palmd, Pdap1, Pde4dip, Peg3,
Pigt, Pigu, Pink1, Pitpnm3, Pkig, Pla2g4e, Pm20d2, Podxl2, Polr3c, Ppip5k1, Ppp6r1, Prim2, Prkag3, Prr15, Prrx1, Tep1, Ptpn11, Tns1, Rbfox2, Rorc, RP23-296K6.1, Rpl4, Rptor, Rtf2, Rtraf-ps,
Ryr1, Sall4, Sccpdh, Sec16a, Sema3b, Sh3rf2, Slc29a1, Slc35a1, Slc38a10, Slc44a2, Slco3a1, Slitrk2, Smarcal1, Smyd2, Snrnp70, Snta1, Snx30, Sorl1, Sptb, Srf, Stk35, Stt3b, Supt16, Sympk, Tbc1d16,
Thrap3, Tln2, Tmed4, Tmem233, Tmem245, Tmem72, Tmem87a, Tnrc6b, Tprg1l, Traf3ip3, Ttc5, Ube4a, Ubr5, Unc45b, Usp19, Usp21, Vac14, Vezt, Vps26b, Zeb1, Zfhx4, Zfp395, Zfp687, Zfp871, Zfp991

Study: GSE160827
